# Increased drug resistance in LNCaP, Olaparib 5.0 µM

Organism: Homo sapiens
Source: BioGRID ORCS
Library: Liu Human CRISPR Knockout Library (CRISPRn H1 H2, H1/H2) (CRISPRn, knockout, Cas9)
Format: Pool, positive selection
Genes scored: 280
Analysis: MaGeckFlute
Study: Tsujino T (2023), PMID 36650183

KO of the hit gene results in increased resistance of Olaparib

Hits (280):
TP53, PARG, PARP1, USP28, FBXO42, CCDC6, UMPS, ADPRS, CHEK2, SOD2, SLC43A1, PARP2, TYMS, H2AZ1, MED23, TP53BP1, CCDC47, CAD, FTSJ3, CENPH, SLC38A2, CD86, DRG2, RMND1, PLK1,
NOC3L, MSANTD4, CHKA, GGPS1, BUB1, KAT6A, IPO5, EMC3, GPAA1, USP48, PPP2R2A, LIPT2, MTHFD1, USP16, ADPRM, MANSC4, ELOA, NUP160, TFB1M, MED16, PPFIA1, ZFC3H1, RAB6A, STX12, RSL24D1,
MED24, PLPP1, FUBP3, CPSF4, U2AF1, ATIC, RALGAPB, PET117, AP1G1, PHF6, FRAT1, METTL15, ZNF689, WDR5, NDUFV1, USP10, SLC7A1, CTPS1, TAFAZZIN, ACO2, CTDSPL2, ATP2B1, IMPDH2, FDX1, DYNLL2,
YWHAE, DHFR, RPP25L, DDX21, UXS1, PLA2G4B, ZFP36L1, TSHZ3, GHITM, KAT7, OR2B2, PPAT, MMP17, TPSD1, MTF2, NEO1, PDCD11, BCOR, MAP2K4, PGR, ZNF835, ARIH1, TRPT1, RBPJ, NOSIP,
GTPBP6, ATXN2, RGPD6, LRRC41, USP14, SCN7A, SNAI3, SARAF, TRA2B, KLHDC10, NAA60, ZNF14, ZNF384, DLG4, SECISBP2, TRMT6, SHROOM2, HMBS, MRPS18C, BMPR1A, GFM2, UGDH, MACROH2A1, YARS2, RBMXL2,
HMGN5, CD82, PARN, RNF11, TOP2B, GPR179, ITGB5, ZNF454, NUP43, ACVR1, PSMD14, ATP6AP2, CLTC, RAN, AVEN, RGS5, DDX28, ANGEL2, NAA15, PDE12, CARNS1, BPTF, ZNF706, EMC1, PAPSS1,
LMO2, ACTL6A, NCOA2, MTCH2, CCDC87, ZNF671, TMEM208, LMO4, YTHDF2, CTSF, RABIF, PYGM, TM7SF2, CCDC90B, RNF122, TOR3A, HPCAL4, SEC23IP, POP7, BABAM1, G6PD, MIER2, ALG14, ATP6AP1, DCK,
PRDM14, CNOT4, ELOC, E2F7, BEX2, LCORL, DPAGT1, EBNA1BP2, GCSH, MRPL14, TNIP2, HSPA5, EPS8L2, ZFHX3, EIF2S1, MGAT1, TMEM41B, DDI2, FBXO11, GRHL1, KAT8, MRPS10, MCAM, HCAR2, MAP7D1,
FBLN2, PHIP, ADGRL4, GLRX3, SOX4, OR5J2, HNRNPD, XCL1, COA7, MRM3, ENAH, KMT2A, MT1H, PITRM1, MED30, MAPK3, VPS51, MPDU1, YY1, AGAP6, GAR1, MED12, DDX19A, DHX35, MRPL2,
CNNM1, PSMD2, ENKUR, SEC62, CHGA, GPR83, EIF1, CENPB, SLC25A19, DGUOK, ELF2, CCN3, HNRNPH1, CLNS1A, CIAO2B, VPS50, SDHB, EIF3CL, PES1, SPATA31D3, DNAI3, GTPBP3, SMARCD1, NOL10, CNOT11,
TMPRSS3, PCGF2, NBEAL2, MTUS2, PHF20, PISD, KLHL15, CEP126, MYCN, PDZD8, RIC1, RTF1, NUP54, SNAP23, SUCLA2, AHCTF1, OR6V1, SLC4A10, PLCB3, MOGAT2, LEAP2, ALG1L2, MSL2, ONECUT2, SREBF1,
IK, CPSF6, NUP85, IL12RB1, TERT

Cells: LNCaP (Prostate Cancer Cell Line)
Setup: Drug Exposure, 28 Days, Olaparib 5.0 µM
Phenotype: response to chemicals
